Organism: Homo sapiens
Source: Enrichr library LINCS L1000 Chem Pert
Set type: genes differentially expressed after treatment with a drug or compound
Resource: https://clue.io/

Up-regulated or higher (47):
- BATF (basic leucine zipper ATF-like transcription factor)
- NOTCH1 (notch receptor 1)
- ARHGAP28 (Rho GTPase activating protein 28)
- REG1CP (regenerating family member 1 gamma, pseudogene)
- AASS (aminoadipate-semialdehyde synthase)
- CBFA2T2 (CBFA2/RUNX1 partner transcriptional co-repressor 2)
- HTR3A (5-hydroxytryptamine receptor 3A)
- HNF4G (hepatocyte nuclear factor 4 gamma)
- ZNF586 (zinc finger protein 586)
- DPT (dermatopontin)
- HSP90B1 (heat shock protein 90 beta family member 1)
- NAXD (NAD(P)HX dehydratase)
- OR10H2 (olfactory receptor family 10 subfamily H member 2)
- DSG2 (desmoglein 2)
- LOXL3 (lysyl oxidase like 3)
- HINT1 (histidine triad nucleotide binding protein 1)
- CDHR1 (cadherin related family member 1)
- CDK16 (cyclin dependent kinase 16)
- TLCD3A (TLC domain containing 3A)
- HOMER2 (homer scaffold protein 2)
- DICER1 (dicer 1, ribonuclease III)
- LAP3 (leucine aminopeptidase 3)
- HCG4B (HLA complex group 4B)
- HSPH1 (heat shock protein family H (Hsp110) member 1)
- ABCD3 (ATP binding cassette subfamily D member 3)
- PTK2B (protein tyrosine kinase 2 beta)
- ZBTB3 (zinc finger and BTB domain containing 3)
- SPAG7 (sperm associated antigen 7)
- COL1A1 (collagen type I alpha 1 chain)
- RRN3 (RNA polymerase I transcription factor RRN3)
- GHR (growth hormone receptor)
- NPM3 (nucleophosmin/nucleoplasmin 3)
- ADH5 (alcohol dehydrogenase 5 (class III), chi polypeptide)
- ERLIN1 (ER lipid raft associated 1)
- DNASE2 (deoxyribonuclease 2, lysosomal)
- APOE (apolipoprotein E)
- ITPR1 (inositol 1,4,5-trisphosphate receptor type 1)
- DGCR11 (DiGeorge syndrome critical region gene 11)
- CACNG5 (calcium voltage-gated channel auxiliary subunit gamma 5)
- CA12 (carbonic anhydrase 12)
- MELK (maternal embryonic leucine zipper kinase)
- EDA (ectodysplasin A)
- SLC27A3 (solute carrier family 27 member 3)
- SORBS3 (sorbin and SH3 domain containing 3)
- KLHL21 (kelch like family member 21)
- NPHP4 (nephrocystin 4)
- AK2 (adenylate kinase 2)

Down-regulated or lower (47):
- FGFR3 (fibroblast growth factor receptor 3)
- ARHGAP25 (Rho GTPase activating protein 25)
- CALU (calumenin)
- ZNF451 (zinc finger protein 451)
- BLNK (B cell linker)
- GPRASP3 (G protein-coupled receptor associated sorting protein family member 3)
- ARMH3 (armadillo like helical domain containing 3)
- DUSP7 (dual specificity phosphatase 7)
- SMNDC1 (survival motor neuron domain containing 1)
- PLEKHH3 (pleckstrin homology, MyTH4 and FERM domain containing H3)
- PAK4 (p21 (RAC1) activated kinase 4)
- CCHCR1 (coiled-coil alpha-helical rod protein 1)
- CTNNA1 (catenin alpha 1)
- GZMH (granzyme H)
- CHRNA4 (cholinergic receptor nicotinic alpha 4 subunit)
- ASB4 (ankyrin repeat and SOCS box containing 4)
- GTPBP3 (GTP binding protein 3, mitochondrial)
- ADAMTS7 (ADAM metallopeptidase with thrombospondin type 1 motif 7)
- KAZN (kazrin, periplakin interacting protein)
- CBX8 (chromobox 8)
- HESX1 (HESX homeobox 1)
- AURKA (aurora kinase A)
- PPP2R5D (protein phosphatase 2 regulatory subunit B'delta)
- CALHM2 (calcium homeostasis modulator family member 2)
- AHCYL2 (adenosylhomocysteinase like 2)
- IL21R (interleukin 21 receptor)
- AKAP13 (A-kinase anchoring protein 13)
- OTUB1 (OTU deubiquitinase, ubiquitin aldehyde binding 1)
- OXCT1 (3-oxoacid CoA-transferase 1)
- BEX4 (brain expressed X-linked 4)
- PLS1 (plastin 1)
- COX7C (cytochrome c oxidase subunit 7C)
- AKT1 (AKT serine/threonine kinase 1)
- CCDC144A (coiled-coil domain containing 144A)
- PIGB (phosphatidylinositol glycan anchor biosynthesis class B)
- BLOC1S1 (biogenesis of lysosomal organelles complex 1 subunit 1)
- ACSBG1 (acyl-CoA synthetase bubblegum family member 1)
- ALDH6A1 (aldehyde dehydrogenase 6 family member A1)
- PLCB3 (phospholipase C beta 3)
- CDKN2D (cyclin dependent kinase inhibitor 2D)
- APEH (acylaminoacyl-peptide hydrolase)
- TAFAZZIN (tafazzin, phospholipid-lysophospholipid transacylase)
- CALM1 (calmodulin 1)
- IFNA2 (interferon alpha 2)
- PKIG (cAMP-dependent protein kinase inhibitor gamma)
- ASPN (asporin)
- BCLAF1 (BCL2 associated transcription factor 1)

Gene list: CPC007 VCAP 6H-stock1s-53863-10.0
